CPC018 A375 6H-cyclosporin a-10.0
Homo sapiens, Enrichr library LINCS L1000 Chem Pert

Set type: genes differentially expressed after treatment with a drug or compound
Resource: https://clue.io/

Up-regulated or higher (66):
- STXBP1 (syntaxin binding protein 1)
- ARL4A (ARF like GTPase 4A)
- CCL17 (C-C motif chemokine ligand 17)
- PKLR (pyruvate kinase L/R)
- CEP83 (centrosomal protein 83)
- C5 (complement C5)
- AQP1 (aquaporin 1 (Colton blood group))
- GYS1 (glycogen synthase 1)
- POLD4 (DNA polymerase delta 4, accessory subunit)
- H4C4 (H4 clustered histone 4)
- ASRGL1 (asparaginase and isoaspartyl peptidase 1)
- ADH5 (alcohol dehydrogenase 5 (class III), chi polypeptide)
- ZNHIT2 (zinc finger HIT-type containing 2)
- HTR3A (5-hydroxytryptamine receptor 3A)
- TCERG1 (transcription elongation regulator 1)
- ZWINT (ZW10 interacting kinetochore protein)
- SRC (SRC proto-oncogene, non-receptor tyrosine kinase)
- INF2 (inverted formin 2)
- HTR2C (5-hydroxytryptamine receptor 2C)
- EAPP (E2F associated phosphoprotein)
- P4HTM (prolyl 4-hydroxylase, transmembrane)
- GRID2 (glutamate ionotropic receptor delta type subunit 2)
- GUF1 (GTP binding elongation factor GUF1)
- ARHGAP33 (Rho GTPase activating protein 33)
- ACTL7A (actin like 7A)
- MNAT1 (MNAT1 component of CDK activating kinase)
- PLS1 (plastin 1)
- SOX11 (SRY-box transcription factor 11)
- DTNA (dystrobrevin alpha)
- EN1 (engrailed homeobox 1)
- CCL25 (C-C motif chemokine ligand 25)
- CARMIL1 (capping protein regulator and myosin 1 linker 1)
- GREM2 (gremlin 2, DAN family BMP antagonist)
- FOXL1 (forkhead box L1)
- CCDC144A (coiled-coil domain containing 144A)
- MVB12B (multivesicular body subunit 12B)
- BTF3P11 (basic transcription factor 3 pseudogene 11)
- UBE2C (ubiquitin conjugating enzyme E2 C)
- BCLAF1 (BCL2 associated transcription factor 1)
- UBQLN2 (ubiquilin 2)
- PIP4K2A (phosphatidylinositol-5-phosphate 4-kinase type 2 alpha)
- SLC27A3 (solute carrier family 27 member 3)
- UTP14A (UTP14A small subunit processome component)
- BAG3 (BAG cochaperone 3)
- HAVCR1 (hepatitis A virus cellular receptor 1)
- ATP2B3 (ATPase plasma membrane Ca2+ transporting 3)
- CRY2 (cryptochrome circadian regulator 2)
- ERAP1 (endoplasmic reticulum aminopeptidase 1)
- AP2S1 (adaptor related protein complex 2 subunit sigma 1)
- ARHGAP35 (Rho GTPase activating protein 35)
- PTK2B (protein tyrosine kinase 2 beta)
- FOXRED2 (FAD dependent oxidoreductase domain containing 2)
- PPP2R5D (protein phosphatase 2 regulatory subunit B'delta)
- DGCR6L (DiGeorge syndrome critical region gene 6 like)
- ENC1 (ectodermal-neural cortex 1)
- ELAVL2 (ELAV like RNA binding protein 2)
- CHST5 (carbohydrate sulfotransferase 5)
- GYG2 (glycogenin 2)
- ING1 (inhibitor of growth family member 1)
- DDB2 (damage specific DNA binding protein 2)
- CYP4B1 (cytochrome P450 family 4 subfamily B member 1)
- HOMER2 (homer scaffold protein 2)
- HSD17B11 (hydroxysteroid 17-beta dehydrogenase 11)
- TANC2 (tetratricopeptide repeat, ankyrin repeat and coiled-coil containing 2)
- APOE (apolipoprotein E)
- PSMA7 (proteasome 20S subunit alpha 7)

Down-regulated or lower (52):
ACTB ADCK2 AKIRIN2-AS1 AKR1A1 AP2S1 APAF1 AQP1 ARHGEF40 ARMC8 ASB1 ATP2B1 ATP5MJ BBIP1 BTN3A1 CACNA1A CACNA1I CASP10 CCL5 CD47 CD84 CDC14B CDH18 CDKL5 CNIH1 COL5A1
CRB1 DAXX DEGS1 EGFR EHMT1 EIF4G1 ELMO1 FERMT2 FGF18 GAPDH GFI1B GPATCH3 GRK3 GTF2A1 HGF HROB LSR MYL9 OXCT1 PIGF PLEKHH3 PPID PSME2 RPN1 STAT5B
TFDP1 TIMM17B
